CPC008 VCAP 24H-ncgc00167107-01-10.0
Homo sapiens, Enrichr library LINCS L1000 Chem Pert

Set type: genes differentially expressed after treatment with a drug or compound
Resource: https://clue.io/

Up-regulated or higher (34):
- ACTB (actin beta)
- ANKRD27 (ankyrin repeat domain 27)
- ARHGEF40 (Rho guanine nucleotide exchange factor 40)
- ARL6IP1 (ARL6 interacting reticulophagy regulator 1)
- ASB1 (ankyrin repeat and SOCS box containing 1)
- ASGR2 (asialoglycoprotein receptor 2)
- ATP2B1 (ATPase plasma membrane Ca2+ transporting 1)
- BBX (BBX high mobility group box domain containing)
- BOP1 (BOP1 ribosomal biogenesis factor)
- C2CD2 (C2 calcium dependent domain containing 2)
- CCDC81 (coiled-coil domain containing 81)
- CD47 (CD47 molecule)
- CENPM (centromere protein M)
- CHIC2 (cysteine rich hydrophobic domain 2)
- CLDN9 (claudin 9)
- DAXX (death domain associated protein)
- DEGS1 (delta 4-desaturase, sphingolipid 1)
- EGFR (epidermal growth factor receptor)
- GFI1B (growth factor independent 1B transcriptional repressor)
- HGF (hepatocyte growth factor)
- HROB (homologous recombination factor with OB-fold)
- HSPH1 (heat shock protein family H (Hsp110) member 1)
- KLHL21 (kelch like family member 21)
- LYRM1 (LYR motif containing 1)
- OXA1L (OXA1L mitochondrial inner membrane insertase)
- OXCT1 (3-oxoacid CoA-transferase 1)
- PSME2 (proteasome activator subunit 2)
- RPN1 (ribophorin I)
- STAT5B (signal transducer and activator of transcription 5B)
- TIMM17B (translocase of inner mitochondrial membrane 17B)
- TOMM70 (translocase of outer mitochondrial membrane 70)
- ZC2HC1C (zinc finger C2HC-type containing 1C)
- ZNF586 (zinc finger protein 586)
- ZNF862 (zinc finger protein 862)

Down-regulated or lower (20):
- OCEL1 (occludin/ELL domain containing 1)
- EHD1 (EH domain containing 1)
- JMJD7 (jumonji domain containing 7)
- GSAP (gamma-secretase activating protein)
- CD86 (CD86 molecule)
- AKTIP (AKT interacting protein)
- CLINT1 (clathrin interactor 1)
- NPAS1 (neuronal PAS domain protein 1)
- HYAL4 (hyaluronidase 4)
- SNX11 (sorting nexin 11)
- CASKIN2 (CASK interacting protein 2)
- DPT (dermatopontin)
- KDM4A (lysine demethylase 4A)
- IL16 (interleukin 16)
- POU3F2 (POU class 3 homeobox 2)
- IFT122 (intraflagellar transport 122)
- C6orf62 (chromosome 6 open reading frame 62)
- COPZ1 (coat protein complex I subunit zeta 1)
- PIP4K2A (phosphatidylinositol-5-phosphate 4-kinase type 2 alpha)
- TCF20 (transcription factor 20)
